# CPC014 A375 6H-km 00927-10.0

Organism: Homo sapiens
Source: Enrichr library LINCS L1000 Chem Pert
Set type: genes differentially expressed after treatment with a drug or compound
Resource: https://clue.io/

Up-regulated or higher (122):
AAK1 ABR ACOX1 ADRA1A AFF1 AGRN AK2 AKR1C2 AKR1C3 ALDH18A1 ALDH9A1 ALDOA ANK2 ANKRA2 APEH APOA1 APOE ARSD ATXN2L AURKA BBIP1 BHMT2 BUB1 BZW1 C11orf71
C1QA C1QB C6orf62 C9ORF38 CA12 CACNA1D CALCRL CALM3 CAPN9 CASQ2 CCDC144A CCDC91 CCKBR CCNA1 CCNB1 CCND1 CD8B CDKL3 CFH CHD5 CHRDL1 CLEC1B CLN5 CNOT3 CNOT8
COPS8 CORO1A CREBL2 CREG1 CRH CYP11A1 CYP27A1 DDX42 DICER1 DNAH3 DSG2 DST ELK1 EPS8 EPS8L1 ETV2 FBXO42 FGF8 FOXC2 FRMPD1 FUT1 GADD45A GHR GNAQ GNB5
GRK6 HADHA HFE HLTF HMOX2 HSPH1 IDUA IFI44L IFT74 ITGB3 ITPK1 ITSN1 KAZN KIF18B KIF3B KLK13 LCN2 LDAH LEPR LHFPL6 MAP3K4 MELK NAXD NEU2 NOLC1
NPAS1 NPBWR2 NR0B1 NR2F6 NUDCD3 OAT PAGR1 PLPBP PLS1 PMP22 PMPCA PNLIPRP2 PRCP PRUNE1 PTPRC RARB RETREG2 SNX6 ST3GAL6 VCAM1 ZNF586 ZPBP

Down-regulated or lower (97):
ACSBG1, ACVR1, ADM, ADRA2A, ADRA2B, ADRB3, ADSL, AKR1C1, AKT3, ALX3, AMACR, ANK1, ANXA2P3, APOBR, ARHGAP25, ARHGAP33, ATP5PO, B3GALT1, BAHCC1, BBIP1, BHLHE40, BICD2, BLZF1, BMP4, BPHL,
BRD3, BTF3, C2, CACNA1G, CALB2, CALY, CAPZB, CASP6, CCDC28B, CCHCR1, CDC14B, CDC42EP2, CDH2, CDK5RAP3, CEP104, CEP43, CHMP1B, CISD1, CLEC7A, COL4A6, CRHR2, CRLF2, CROCC, CTAG2, CTNND1,
CTRL, CYB561D2, CYP1A1, CYP2A7P1, DCAF8, DDX3X, DMAC2L, DYRK1B, EIF4A1, EIF5A, ELF4, EMC7, EPHA2, EPHA4, FGA, FHL2, FPGT, GABRR2, GAPDH, GPR137, H3C8, HBB, HSPB1, IL4R, ITFG2,
JMJD6, JPT2, LPGAT1, MAPKAPK2, METRN, MSH6, MTCL1, NUS1P3, PCM1, POP4, PTPN1, RECK, RFX5, RUVBL1, SESN1, SFN, SH3BP5, TMCO1, TP53BP1, TSPAN4, UBE3C, UTP25
